Gene set: CPC017 A549 6H-daunorubicin-10.0
Species: Homo sapiens
Database: Enrichr library LINCS L1000 Chem Pert
Set type: genes differentially expressed after treatment with a drug or compound
Resource: https://clue.io/

Up-regulated or higher (93):
- AAK1 (AP2 associated kinase 1)
- ACVR1B (activin A receptor type 1B)
- ADCY9 (adenylate cyclase 9)
- ADRA1A (adrenoceptor alpha 1A)
- AGPAT5 (1-acylglycerol-3-phosphate O-acyltransferase 5)
- AHCYL2 (adenosylhomocysteinase like 2)
- AKAP13 (A-kinase anchoring protein 13)
- APOBEC3A (apolipoprotein B mRNA editing enzyme catalytic subunit 3A)
- ARHGAP11A (Rho GTPase activating protein 11A)
- ASCL1 (achaete-scute family bHLH transcription factor 1)
- ATP2A3 (ATPase sarcoplasmic/endoplasmic reticulum Ca2+ transporting 3)
- B9D2 (B9 domain containing 2)
- CCDC91 (coiled-coil domain containing 91)
- CD53 (CD53 molecule)
- CD55 (CD55 molecule (Cromer blood group))
- CDC14A (cell division cycle 14A)
- CIZ1 (CDKN1A interacting zinc finger protein 1)
- CLCNKB (chloride voltage-gated channel Kb)
- CLTA (clathrin light chain A)
- COL4A3 (collagen type IV alpha 3 chain)
- CPSF7 (cleavage and polyadenylation specific factor 7)
- CYP1A2 (cytochrome P450 family 1 subfamily A member 2)
- DNAJC6 (DnaJ heat shock protein family (Hsp40) member C6)
- DNTTIP2 (deoxynucleotidyltransferase terminal interacting protein 2)
- DOCK6 (dedicator of cytokinesis 6)
- DPT (dermatopontin)
- DTX2 (deltex E3 ubiquitin ligase 2)
- EIF4B (eukaryotic translation initiation factor 4B)
- FBXO24 (F-box protein 24)
- GCLC (glutamate-cysteine ligase catalytic subunit)
- HNRNPA3 (heterogeneous nuclear ribonucleoprotein A3)
- HUS1 (HUS1 checkpoint clamp component)
- IDH3A (isocitrate dehydrogenase (NAD(+)) 3 catalytic subunit alpha)
- IDH3G (isocitrate dehydrogenase (NAD(+)) 3 non-catalytic subunit gamma)
- IER3IP1 (immediate early response 3 interacting protein 1)
- IFI44L (interferon induced protein 44 like)
- IFT81 (intraflagellar transport 81)
- IGF2R (insulin like growth factor 2 receptor)
- IGFALS (insulin like growth factor binding protein acid labile subunit)
- IL22RA1 (interleukin 22 receptor subunit alpha 1)
- ITGA10 (integrin subunit alpha 10)
- ITIH4 (inter-alpha-trypsin inhibitor heavy chain 4)
- ITPR1 (inositol 1,4,5-trisphosphate receptor type 1)
- ITSN1 (intersectin 1)
- JUN (Jun proto-oncogene, AP-1 transcription factor subunit)
- KAZN (kazrin, periplakin interacting protein)
- KCNA3 (potassium voltage-gated channel subfamily A member 3)
- KDELR2 (KDEL endoplasmic reticulum protein retention receptor 2)
- KNG1 (kininogen 1)
- LILRB3 (leukocyte immunoglobulin like receptor B3)
- LPCAT4 (lysophosphatidylcholine acyltransferase 4)
- MSX1 (msh homeobox 1)
- MTMR7 (myotubularin related protein 7)
- NCAM1 (neural cell adhesion molecule 1)
- NFKBIB (NFKB inhibitor beta)
- NKAPD1 (NKAP domain containing 1)
- NOS2 (nitric oxide synthase 2)
- NOTCH2 (notch receptor 2)
- NPAS2 (neuronal PAS domain protein 2)
- NR0B1 (nuclear receptor subfamily 0 group B member 1)
- NR4A3 (nuclear receptor subfamily 4 group A member 3)
- NRP1 (neuropilin 1)
- NUP42 (nucleoporin 42)
- OAZ2 (ornithine decarboxylase antizyme 2)
- OR10J1 (olfactory receptor family 10 subfamily J member 1)
- P2RY2 (purinergic receptor P2Y2)
- PDZK1 (PDZ domain containing 1)
- PITPNM1 (phosphatidylinositol transfer protein membrane associated 1)
- PPFIBP2 (PPFIB scaffold protein 2)
- PPIA (peptidylprolyl isomerase A)
- PPP1R7 (protein phosphatase 1 regulatory subunit 7)
- PRPF18 (pre-mRNA processing factor 18)
- PSG3 (pregnancy specific beta-1-glycoprotein 3)
- PTMA (prothymosin alpha)
- PTPN22 (protein tyrosine phosphatase non-receptor type 22)
- RADX (RPA1 related single stranded DNA binding protein, X-linked)
- RBCK1 (RANBP2-type and C3HC4-type zinc finger containing 1)
- SHTN1 (shootin 1)
- ST8SIA3 (ST8 alpha-N-acetyl-neuraminide alpha-2,8-sialyltransferase 3)
- STX1A (syntaxin 1A)
- TCF3 (transcription factor 3)
- TGM2 (transglutaminase 2)
- TIMP3 (TIMP metallopeptidase inhibitor 3)
- UBR7 (ubiquitin protein ligase E3 component n-recognin 7)
- WFDC8 (WAP four-disulfide core domain 8)
- XK (X-linked Kx blood group antigen, Kell and VPS13A binding protein)
- YIPF1 (Yip1 domain family member 1)
- ZBTB24 (zinc finger and BTB domain containing 24)
- ZKSCAN4 (zinc finger with KRAB and SCAN domains 4)
- ZNF787 (zinc finger protein 787)
- ZNF79 (zinc finger protein 79)
- ZNHIT2 (zinc finger HIT-type containing 2)
- ZNHIT6 (zinc finger HIT-type containing 6)

Down-regulated or lower (146):
ABCA1, ABCA5, ABCA6, ABCC3, ABCF1, ABLIM1, ACTB, ADAM11, ADH5, ADH7, AHNAK, AMACR, AMDHD2, ANGPTL2, ANKRD10, ANO2, ANXA5, AOAH, AP3S2, APOM, AQP1, ARHGAP25, ARHGAP35, ARID3B, ARID5B,
ASMT, ASMTL-AS1, ATF4, ATP6V1C1, ATRX, AURKA, B3GALT1, BCR, BHLHE40, BIN3-IT1, BNC2, BRD4, C3, CAB39, CALCA, CALM1, CARMIL1, CASP3, CCDC33, CCDC40, CCHCR1, CCL5, CCN2, CCND3, CCR9,
CD84, CENPC, CHD3, CHIC2, CLK4, COL19A1, COL8A1, COL9A2, COPZ2, CSH1, CSN3, CSTF1, CTF1, CTRL, CYP27B1, CYP3A7, CYRIA, DCAF8, DCP1A, DCPS, DEPDC5, DHRS2, DKK3, DNAI2, DNAJA3,
DPYD, DPYSL3, DPYSL4, DSG2, EDNRB, EED, EGFR, EHMT1, EIF4A1, EIF4E2, EML3, ESR1, FAM13A, FAM149B1, FAM162A, FBXO38, FDFT1, FOXC2, GATA3, GHRH, GTF2E2, GYS1, HAND2, HDGFL3, HEMK1,
HFE, HNRNPH2, HROB, HSPH1, IGHM, IPO13, JADE2, JMJD6, JPT2, KAT6A, KHDC4, KLHL21, KXD1, LIPA, LPGAT1, LRRC15, LSM14A, MELK, NNT, NOSIP, NPC1, OXA1L, PPAT, PSMC6, PSMD2,
PTK2B, PVRIG, RAB3GAP1, RAC2, RFC2, RFX5, RHOV, SESN1, SFN, SGCB, SH3BP5, SKIC2, SMNDC1, STAT3, STAT5B, TMCO1, TMEM97, TRMT5, TSKU, WASHC5, ZNF586
